Set: MGS1255 Murine gastroc 30months v 5months GSE11291
Species: Mus musculus
Database: Enrichr library SysMyo Muscle Gene Sets
Study: GSE11291
Set type: genes differentially expressed in disease samples or models against controls
Resource: http://sys-myo.rhcloud.com/

Up-regulated or higher (235):
Dip2a Pde8a 9630013D21Rik Rbp1 Lmf1 Nr1d1 Abcb1a Sh2d4a Arhgap18 Tubb6 Htatip2 Ifi27 Gem Idh1 Arrdc4 Lyz2 Runx1 Cd209b Armh4 P2ry2 A430033K04Rik Tmem205 Abracl Cilp Actr1b
Egr1 Kcnj8 Lgals3 Fads1 Chst14 Sh3yl1 Wdr6 Eeig1 Plpp1 Cd53 Plin2 Cstb Fst Acsl6 Rps15 Bkgd Fam171a1 Tdrp Hsd17b12 Ighg2c Tbcb Rnf19b Usp28 Cyp26b1 Serpinb1a
Hhex Rasd2 Apoe Eda2r Ptger4 C3 Ppil4 Retsat Akr1b8 Chrnb1 Slc4a10 Rrad Rnf145 Mapre3 Antxr2 Sp2 Mcoln1 Phf11d Npc2 Myo5a Nucb1 Ift27 Cdo1 Chrna1 Adcy6
Supt3 Cryl1 Raph1 Akr1a1 Aldh1a2 Hs3st5 Cfd Jchain Avpi1 Myom3 G0s2 Capns1 Ralgapa2 Stk26 Srrt Plekho1 Tmem141 Manba Dpyd Hpgd Krt18 Apod Pf4 Gadd45a Ccl8
Wdr83os C1qc Mustn1 Ppa1 Smarcc2 Pmm1 Npepl1 Ets2 Mmp11 Lrp11 Stbd1 Cdk17 Gkn3 Nxn Spg21 Cpa3 Immp2l Sacs F13a1 Phf23 Nol3 Csf1r Lgmn Commd6 Calml4
Ntaq1 Fkbp2 Rasa3 Slc66a3 Pmpcb Dmpk Fbxw4 Gbp2 Tifa Rmdn3 Pdha1 Aox1 Flii Cpne2 Hes6 Enpep Ctss Aldh1l1 Thyn1 Mt2 Aldh2 Cyfip2 Acer2 Jpt1 Gusb
Bbln Tmem208 Spc24 Popdc2 Nsun2 Ptprc Mt1 Rab5c Pkp2 Large1 Rab32 Dmxl2 Ehd4 Cpsf1 Sulf2 Parm1 Agpat2 Lsm10 Hsd11b1 Samd10 Mtch1 Cdkn2c Cacng1 Clec10a Cyba
Arhgap44 Asl Rras Plk2 Tmbim6 Gas6 Myh3 Sln Ak2 Efemp1 Ighm Esyt1 Igfbp4 Arfgap3 Nt5c Ppp2r1b Gnai1 Mvp Trafd1 Atp6v0e Rhpn2 Zfp395 Afdn S100a8 Ftsj3
Lrrc8d Olfml1 Cyb5r3 Parn Fam241b Mrc1 Iffo1 Trappc4 Pbx3 Arpc3 Ccndbp1 Clec1a Prdm8 DUSP13 Jam3 Fez1 Snn Tmem37 Adipoq Klhl5 Cfap36 Orm1 Adamts5 Gpx1 Cemip2
Snx7 Tspo Rbp4 Lmcd1 Fxyd6 Spp1 Ssu72 Lonp2 Agtr1a Hdgfl2
